Organism: Homo sapiens
Source: Enrichr library Diabetes Perturbations GEO 2022
Set type: genes differentially expressed in disease samples or models against controls
Resource: https://appyters.maayanlab.cloud/#/Gene_Expression_T2D_Signatures

Down-regulated or lower (164):
TCP11X2 TYMP EFCAB8 NNAT SLC22A3 NKX6-2 INSL6 SFTPB SYNGR4 UCP1 GRIA1 KCNJ14 STAC2 FFAR4 PDIA2 TMEM200C PKD1L2 SFRP2 PTH1R DMKN ACSM3 HCAR2 KCNK13 AOC3 KLHDC8A
CRYBA2 SLC36A2 CD163L1 SUCNR1 DAO KRT79 LSM7 CEBPA HEPHL1 MMD DPM3 PTGDS TMEM179 IGFLR1 MOGAT1 FSD1 LEP ASPG PLIN1 RSPO4 FFAR2 PRKAR2B TKT JAKMIP3 MRGPRG
ADGB PHACTR3 P2RX1 HCAR1 ADIG MRAP RHBG GIPR MAGEB16 ARHGAP36 CXCL13 TMEM79 CHRNA7 APCDD1 SLC25A1 ADRB3 FBXL15 PNLDC1 CDC42EP5 ANKEF1 LY6G5B TSHR ACVR1C ELOVL3 ALOX5
SLC15A5 GLP2R ADRA1D CIMAP1C SLC1A5 DCST2 LIPE ZG16 CNGB3 CLSTN3 TNNI3 RASD1 SLC46A1 LRRN4 GSTO2 PAFAH1B3 CIDEA SLC22A2 GPR150 KLB NEIL2 CORIN CFD KCNK3 TBC1D21
LCTL OLIG1 WDR93 TENM4 LGALS12 ZBP1 CCR10 PRDM6 KRT36 DDIT4 EBI3 CD79A ADIPOQ SLC24A3 NXPH3 ALDH1A2 IRX5 SLC7A10 ASPNAT ATP4B GPR156 KCNJ1 LARS2 GZMA ANXA13
RIMKLB AGPAT2 GLB1L2 APOBR PTGER3 PLK5 LTC4S KCNJ15 CIDEC SCAND1 FABP4 TMEM102 SHISA7 ST6GALNAC5 ZXDA KLHDC7A SPACA1 CDH12 PLIN2 GPR87 OTOP1 FBXO47 GALNT2 GNAI1 CDSN
RASL10A TMEM45B PCK1 CRTAC1 SLC2A5 FASN ADAMTS16 CLDN11 MARCO ABHD16B PCDHB10 PFKL OXTR SEBOX

Gene list: GSE155064 Ctrl-LowBCAA-Diet F Mm Muscle
Study: GSE155064
